Organism: Homo sapiens
Source: Enrichr library LINCS L1000 Chem Pert
Set type: genes differentially expressed after treatment with a drug or compound
Resource: https://clue.io/

Up-regulated or higher (37):
AK2, ARHGAP12, ASIC2, ASS1, BECN1, BLK, CALY, CDK1, CHIC2, CKLF, CNOT4, CPSF7, CTBP2, DKK3, DPT, DTL, EDN1, EGF, EPHA7, ETHE1, FAM50A, G3BP1, GOLGB1, HCG4B, HK1,
IGF2R, IL6ST, JADE2, KLHL21, PLEKHJ1, SPEN, TBC1D1, UTP14A, WASHC3, WASHC4, ZNF91, ZWINT

Down-regulated or lower (59):
AIMP1, ALDH18A1, ALDOA, ANGPT2, ANKRD2, ANXA2P2, APMAP, APOC4, ARID3B, ARL2BP, BAD, BTBD7, CASP1, CCDC33, CD24, CD28, CDC14B, CDK16, CDKL3, CEP290, CHD7, CLEC1B, COPS7B, COPS8, DHRS7,
DNAJC9, ERBB2, FAM131B, FOXM1, GET1, H4C4, HDC, HLA-DRA, IDH3A, IGFBP1, ITPR1, KRT31, MAPK13, MYO1F, NALF2, NISCH, NR4A3, NRCAM, NRP1, P2RY14, P2RY2, PAK4, PIN1, PRPF18, RBCK1,
REX1BD, RPL18, SYNRG, TFAP2A, TRPM3, XK, YRDC, ZC2HC1C, ZNF10

Gene set: CPD002 PC3 6H-carbidopa-10.0
